BRD-K72451865_-666_MCF7_6.0_h_10.0_um
Homo sapiens, Harmonizome dataset LINCS L1000 CMAP Signatures of Differentially Expressed Genes for Small Molecules

Set type: small molecule perturbation
Association: gene-small molecule associations by differential expression of gene following small molecule perturbation
Measurement: gene expression by L1000 assay

Increased expression (79):
ELL2, NFIL3, EMP1, MBNL2, CSRP1, CD9, CD24, LPL, IGF1R, DUSP5, TTN, CAV2, TF, ABLIM1, PSAP, TRIB3, KRT13, BHLHE41, MYC, MYO6, RHOB, DUSP6, SCD, KLF9, FOSL2,
H1-2, EZR, TSC22D1, NBR1, SERPINA3, ERBB3, HMOX1, IGL, GADD45B, ZBTB20, MYOF, KRT5, GSN, PCK2, CAV1, TFAP2A, ATF3, RAB11FIP1, PER1, GCLC, RAP1GAP, DDIT4, MXI1, ASNS, 1060P11.3,
TBX3, COG5, NUPR1, KRT18, SOX4, YBX3, HSD17B4, LDLR, ALDH1A3, CLIC4, NEDD9, MGP, CRABP2, H2BC5, TM4SF1, MCL1, SIK1, TSC22D3, APOD, HLA-DQA1, CAMK2N1, ZFAND5, VEGFA, ATP6V1D, DEPP1,
PPIC, SELE, KLF6, MTA1

Decreased expression (55):
AKAP12, ALDOB, AP5M1, ATF5, ATP5MJ, AURKA, CALM1, CCL8, CDC25A, CDKN3, CHCHD7, CLGN, CNIH1, CXCL12, DEFA4, DLK1, DNAJB1, DTL, EIF1AX, F5, FASTKD5, GALNT3, GCH1, GNG11, GOLGA8A,
HHEX, HSPA1A, IL13RA2, JMJD6, LRRN3, MAN1A1, MAPK1IP1L, MGAT2, MOAP1, PAX5, PCDH9, PDCD2, PLK1, PLXNC1, POLR1D, PPIF, PSMA3, PTX3, RAE1, RPL36AL, SFPQ, SLBP, TCL1A, TFPI2, TFRC,
TIMM9, TSPYL5, TUBA4A, WT1, YKT6
